Organism: Homo sapiens
Source: Enrichr library LINCS L1000 Chem Pert Consensus Sigs
Set type: genes differentially expressed after treatment with a drug or compound
Resource: https://maayanlab.cloud/sigcom-lincs/#/Download

Up-regulated or higher (248):
FN1, BHMT2, MS4A1, TRIM29, HOXB2, AK4, MAOB, RABEP2, LMO2, CYP1A1, KLF6, GLA, ABHD2, NES, CRABP2, KRT14, ASCC1, MAGED2, G6PD, KDM5D, KLK6, ATF3, TGFBI, DHTKD1, RBM34,
AMACR, NRIP3, DSP, TACSTD2, NSDHL, MT1G, PERP, PIR, SLC7A11, KRT16, KRT6A, RASIP1, DHRS2, TCIM, AKR1C2, SLC16A6, SDCBP, CYB5R1, NPIPB3, PHLDA1, CYB5R2, SPON1, GOLT1B, ACP5, DDX3Y,
SCGB2A1, SLC2A6, MT1E, CPS1, BST2, EIF1AY, DAAM1, HMOX1, SLC6A8, SERPINA5, MAN2A1, TPBG, ECI2, FOXF2, IFI16, VOPP1, AGT, TNKS2, IFI27, MMP7, CRIP1, IRAK1, EMP1, UCP2, FOSL1,
LAPTM4A, FLNA, TBC1D8, MREG, TUBB2A, PPP2R1B, COL4A5, HPD, TFPI, CTSH, SWAP70, GLUD1, CSRP1, TPD52, CGA, SERPINB5, LSP1, S100A11, RGCC, FH, GAL, EAPP, USP6NL, ABCB6, TBC1D9,
QPRT, VCL, ZBED1, CADM1, PNP, BAD, CA2, KLK11, HACD3, ALB, GDF15, TALDO1, CDH1, GBE1, PCSK1N, ALDH3A1, TBL1X, DOK5, CETN2, AHNAK, MT1H, PCK2, ITM2C, DNAJB1, PLIN2,
COPS7A, ACSL3, NRCAM, TF, IDH1, AKR1C1, MLLT11, SEL1L3, GCLM, LAP3, MGLL, SALL1, EMX2, CTSB, CRYBG1, LIMS1, SLC39A6, SPP1, KRT5, KRT17, CD36, PAH, HEBP2, CAPG, STX18,
AHNAK2, TPM4, ID4, MX1, KRT23, ABHD4, ASRGL1, MAST4, FABP5, HMG20B, S100A2, HERPUD1, KLHDC2, TACC1, AQP3, MEIS1, MBD2, TMEM100, TMT1A, TGFBR3, IGFBP5, CD9, KRT13, MTCL1, PRSS21,
LYPD3, UGT2B28, RBM38, SCGN, SERPINB2, BBOX1, GREB1, MME, SLC43A3, SCD, MSX1, ENO2, CAMK2N1, FGFR1, KIF3B, HTATIP2, MSMB, KRT15, SLC47A1, GPNMB, MT1X, SLC2A10, KRT6B, ISG20, EMC3,
ALDH8A1, GPX1, ADM, TLK1, AZGP1, ITPKB, PCLAF, MT1HL1, FZD10, DSTYK, SCUBE2, REV3L, BMP6, SQSTM1, GSTO1, MBOAT7, ANPEP, EIF4G1, ECM1, FBP1, SST, MAGEA3, IGF2BP3, SERPINA3, BHMT,
UBE2E3, VPS35, SYNM, ZMYM2, ASCL1, CDKN1A, RRBP1, COG7, PRDX1, TATDN2, SOWAHC, HBB, CLU, CES1, CYP3A4, ARL4C, PROM1, MFSD12, CCDC88A, EFHD1, BTG2, COL4A6, PNOC

Down-regulated or lower (248):
A2M, ABCC3, ACSL5, ADAM22, ADAMTS3, ADAMTS5, ADD3, ADGRE5, ADGRF5, ADO, ADORA2B, AGAP1, AGRN, AIF1, AKAP12, ALOX5AP, ANK3, ANO3, APBA2, ARHGAP15, ARPP21, ATP8A1, AUTS2, AZU1, BCL11B,
BIRC3, BNC2, C3AR1, CACNA1D, CACNA2D2, CADPS2, CALD1, CCL19, CCL4, CCL8, CCN1, CD44, CD69, CDH11, CDH17, CDK19, CEACAM6, CEACAM7, CELF2, CFTR, CHAC1, CHST2, CILP, CITED2, CLDN1,
CLEC2B, CLEC7A, CNN3, COL11A1, COL15A1, COL21A1, COL5A2, COL6A3, CORO1A, CSF3R, CSGALNACT1, CST7, CXCL12, CXCL13, CXCL5, CXCL9, DCN, DCP2, DEGS1, DEPTOR, DHCR24, DLC1, DNAJA3, DNM3, DOCK4,
DOCK9, DPM3, DPYD, DPYSL3, DUOX2, EDNRA, EFEMP1, EGR3, ELANE, EML3, EML4, ENC1, EPAS1, EPB41L4B, EPHA3, EPS8, FA2H, FAM3C, FCGR2A, FCGR2C, FCGR3B, FPR1, FYB1, GATA6, GBP1,
GEM, GFPT2, GIMAP5, GIMAP6, GNA11, GNA14, GNE, GNG12, GPA33, GPC4, GPD1L, GPRASP1, GPRC5B, GRB7, GSPT2, GZMA, GZMB, GZMH, GZMK, HLA-DQB1, HLA-DQB2, HOXC6, HSD17B2, IGLL1, IL2RG,
IL33, IL7, ITK, ITM2A, KCNJ2, KRT81, LAPTM4B, LGALS4, LGR4, LIF, LIMCH1, LMO3, LUM, MNDA, MPO, MS4A4A, MSL1, MTA1, MXRA7, MYRF, NAP1L3, NCK1, NELL2, NFIB, NID2,
NKG7, NLGN4X, NMU, NR1D2, NR3C2, NVL, OGN, OSMR, P2RY13, PAK1, PDE10A, PDGFRA, PDP1, PI3, PIEZO1, PIN1, PKP2, PLAAT3, PLAAT4, PLAT, PLBD1, PLK2, PLN, PLS3, POLR2I,
POLR2K, POU4F1, PPP3CA, PRF1, PRODH, PRR16, PRSS3, PSD3, PTCH1, PTGDS, PTGER3, PTP4A2, RARRES1, RBMS3, RELN, RGL1, RGS4, RGS5, RNF144A, RPL36, RPS6KA5, S100A8, S100A9, SAMD4A, SCARB2,
SELENOW, SEMA3C, SHB, SHC1, SIGLEC1, SMC1A, SOX9, SPRY1, SPRY2, STAR, STARD13, STC1, STK39, STUB1, SUN1, SUV39H1, TBC1D31, TCEAL2, TCF7L2, TFPI2, TIMM9, TJP3, TLR2, TLR4, TMC5,
TMEM106B, TMPRSS2, TNFAIP6, TNIK, TPSAB1, TPSB2, TRIM2, TSPAN13, TSPAN4, TSPAN7, TSPAN8, TWIST1, TXNIP, VNN1, VSIG4, WT1, XCL1, ZBTB18, ZEB2, ZFAND1, ZFPM2, ZNF331, ZNF423

Gene set: Dihydrocapsaicin
